Signature: DASATINIB
Species: Homo sapiens
Database: PTMsigDB
Category: sites that change under a treatment, curated by PhosphoSitePlus

Proteins with sites that go down (8):
- MAPK3 (mitogen-activated protein kinase 3): T202 down; Y204 down; PMID 22490227, 19651622
- LCK (LCK proto-oncogene, Src family tyrosine kinase): Y394 down; PMID 20190765, 19651622
- SRC (SRC proto-oncogene, non-receptor tyrosine kinase): Y419 down; PMID 22490227, 17148760, 21785464, 22891331, 20190765, 25347738 and 2 more
- MAPK1 (mitogen-activated protein kinase 1): Y187 down; PMID 22490227, 19651622
- PTK2 (protein tyrosine kinase 2): Y861 down; PMID 17148760, 22490227
- TNK2 (tyrosine kinase non receptor 2): Y284 down; PMID 20383201, 20190765
- FYN (FYN proto-oncogene, Src family tyrosine kinase): Y420 down; PMID 20190765, 19651622
- YES1 (YES proto-oncogene 1, Src family tyrosine kinase): Y426 down; PMID 20190765, 19651622
